Organism: Homo sapiens
Source: Enrichr library LINCS L1000 Chem Pert
Set type: genes differentially expressed after treatment with a drug or compound
Resource: https://clue.io/

Up-regulated or higher (134):
- XK (X-linked Kx blood group antigen, Kell and VPS13A binding protein)
- CFH (complement factor H)
- IDH2 (isocitrate dehydrogenase (NADP(+)) 2)
- MVB12B (multivesicular body subunit 12B)
- CHEK1 (checkpoint kinase 1)
- KRT12 (keratin 12)
- AKAP8L (A-kinase anchoring protein 8 like)
- CYP2J2 (cytochrome P450 family 2 subfamily J member 2)
- NREP (neuronal regeneration related protein)
- TMEM39B (transmembrane protein 39B)
- CFAP410 (cilia and flagella associated protein 410)
- DERA (deoxyribose-phosphate aldolase)
- CNTN1 (contactin 1)
- DPM2 (dolichyl-phosphate mannosyltransferase subunit 2, regulatory)
- BRD3OS (BRD3 opposite strand)
- RRP1B (ribosomal RNA processing 1B)
- MELK (maternal embryonic leucine zipper kinase)
- EML3 (EMAP like 3)
- FGFR4 (fibroblast growth factor receptor 4)
- APOL3 (apolipoprotein L3)
- LOXL1 (lysyl oxidase like 1)
- ETV5 (ETS variant transcription factor 5)
- ABR (ABR activator of RhoGEF and GTPase)
- DECR2 (2,4-dienoyl-CoA reductase 2)
- ATP2C1 (ATPase secretory pathway Ca2+ transporting 1)
- PLS1 (plastin 1)
- CFHR4 (complement factor H related 4)
- SYT1 (synaptotagmin 1)
- DBNDD1 (dysbindin domain containing 1)
- PRKAG2 (protein kinase AMP-activated non-catalytic subunit gamma 2)
- FSCN1 (fascin actin-bundling protein 1)
- IGF1R (insulin like growth factor 1 receptor)
- FBN1 (fibrillin 1)
- LGALS8 (galectin 8)
- ZNF83 (zinc finger protein 83)
- CORIN (corin, serine peptidase)
- GYG1 (glycogenin 1)
- ACTN2 (actinin alpha 2)
- HSPH1 (heat shock protein family H (Hsp110) member 1)
- SLC52A1 (solute carrier family 52 member 1)
- ATP6V0A2 (ATPase H+ transporting V0 subunit a2)
- CLU (clusterin)
- SLC25A13 (solute carrier family 25 member 13)
- AGPAT5 (1-acylglycerol-3-phosphate O-acyltransferase 5)
- MAIP1 (matrix AAA peptidase interacting protein 1)
- RFX1 (regulatory factor X1)
- ZC3H7B (zinc finger CCCH-type containing 7B)
- NKAPD1 (NKAP domain containing 1)
- STIMATE (STIM activating enhancer)
- ACP1 (acid phosphatase 1)
- PKP3 (plakophilin 3)
- ADCYAP1 (adenylate cyclase activating polypeptide 1)
- NCR1 (natural cytotoxicity triggering receptor 1)
- ADAM10 (ADAM metallopeptidase domain 10)
- MIIP (migration and invasion inhibitory protein)
- CRTAP (cartilage associated protein)
- FOXE1 (forkhead box E1)
- GDI2 (GDP dissociation inhibitor 2)
- ITGA4 (integrin subunit alpha 4)
- CIB2 (calcium and integrin binding family member 2)
- ATP11B (ATPase phospholipid transporting 11B (putative))
- RNH1 (ribonuclease/angiogenin inhibitor 1)
- BFSP2 (beaded filament structural protein 2)
- FAM168B (family with sequence similarity 168 member B)
- DNASE2 (deoxyribonuclease 2, lysosomal)
- DYRK1B (dual specificity tyrosine phosphorylation regulated kinase 1B)
- NRXN2 (neurexin 2)
- RNF34 (ring finger protein 34)
- RITA1 (RBPJ interacting and tubulin associated 1)
- CUL4B (cullin 4B)
- CDHR1 (cadherin related family member 1)
- EDA (ectodysplasin A)
- CZIB (CXXC motif containing zinc binding protein)
- APBA1 (amyloid beta precursor protein binding family A member 1)
- ARID4B (AT-rich interaction domain 4B)
- AKR1C2 (aldo-keto reductase family 1 member C2)
- PTK2B (protein tyrosine kinase 2 beta)
- VEGFD (vascular endothelial growth factor D)
- INVS (inversin)
- C5 (complement C5)
- SSBP2 (single stranded DNA binding protein 2)
- SPACA9 (sperm acrosome associated 9)
- CCDC144A (coiled-coil domain containing 144A)
- TBC1D9B (TBC1 domain family member 9B)
- CTBP2 (C-terminal binding protein 2)
- CD40 (CD40 molecule)
- KDM4B (lysine demethylase 4B)
- IGHM (immunoglobulin heavy constant mu)
- CENPC (centromere protein C)
- TANC2 (tetratricopeptide repeat, ankyrin repeat and coiled-coil containing 2)
- DNMT3L (DNA methyltransferase 3 like)
- MAP3K7 (mitogen-activated protein kinase kinase kinase 7)
- DVL1 (dishevelled segment polarity protein 1)
- GADD45A (growth arrest and DNA damage inducible alpha)
- GRWD1 (glutamate rich WD repeat containing 1)
- EPN2 (epsin 2)
- BSPRY (B-box and SPRY domain containing)
- CASP8 (caspase 8)
- PMAIP1 (phorbol-12-myristate-13-acetate-induced protein 1)
- DMWD (DM1 locus, WD repeat containing)
- GID8 (GID complex subunit 8 homolog)
- CEP68 (centrosomal protein 68)
- UBE2L6 (ubiquitin conjugating enzyme E2 L6)
- NTRK2 (neurotrophic receptor tyrosine kinase 2)
- ATP1B2 (ATPase Na+/K+ transporting subunit beta 2)
- VEGFA (vascular endothelial growth factor A)
- EPOR (erythropoietin receptor)
- MIA2 (MIA SH3 domain ER export factor 2)
- PKLR (pyruvate kinase L/R)
- CBX6 (chromobox 6)
- HSP90B1 (heat shock protein 90 beta family member 1)
- C1orf56 (chromosome 1 open reading frame 56)
- CHAC1 (ChaC glutathione specific gamma-glutamylcyclotransferase 1)
- TIMELESS (timeless circadian regulator)
- CALM3 (calmodulin 3)
- DDX31 (DEAD-box helicase 31)
- ACAN (aggrecan)
- INTS9 (integrator complex subunit 9)
- CCL25 (C-C motif chemokine ligand 25)
- RPA2 (replication protein A2)
- ZNF586 (zinc finger protein 586)
- TPM1 (tropomyosin 1)
- ENSA (endosulfine alpha)
- EZH1 (enhancer of zeste 1 polycomb repressive complex 2 subunit)
- GPR12 (G protein-coupled receptor 12)
- RRN3 (RNA polymerase I transcription factor RRN3)
- ASRGL1 (asparaginase and isoaspartyl peptidase 1)
- TMEM258 (transmembrane protein 258)
- FRS3 (fibroblast growth factor receptor substrate 3)
- COL4A3 (collagen type IV alpha 3 chain)
- CHST5 (carbohydrate sulfotransferase 5)
- ADH5 (alcohol dehydrogenase 5 (class III), chi polypeptide)
- APEH (acylaminoacyl-peptide hydrolase)
- DICER1 (dicer 1, ribonuclease III)

Down-regulated or lower (70):
ADAMTS7, ADCY2, ALCAM, AMDHD2, ANAPC5, AP4E1, API5, ARHGAP35, ARID5B, ARL6IP4, ASMT, ATP2B1, ATP8A2, ATXN10, B3GNT1, BCLAF1, BHMT2, BLK, BMP3, BRD4, BTBD3, CACNA1A, CACNB2, CALU, CAPZB,
CASP10, CCDC81, CCL5, CD164, CHRNA4, CHRNG, CIB2, COLEC12, COLQ, CRYZ, CTRL, CTSE, DDX27, DENND3, DPP6, DPYSL4, EFCAB11, EHMT1, EIF1AX, EIF2B3, EPAS1, ERAP1, FBXO38, FNDC3A, GAR1,
GFPT2, GTF2E2, HNRNPDL, IPO13, KRT84, LPGAT1, MAP4K5, MFNG, NMT1, NOSIP, NR3C1, NR3C2, NR4A3, NRAS, NRF1, NRXN1, PNOC, RFX5, SMNDC1, ZNF451

Gene list: CPC019 MCF7 6H-geldanamycin-10.0
